CPC017 NPC 24H-digoxin-10.0
Homo sapiens, Enrichr library LINCS L1000 Chem Pert

Set type: genes differentially expressed after treatment with a drug or compound
Resource: https://clue.io/

Up-regulated or higher (102):
- CYP46A1 (cytochrome P450 family 46 subfamily A member 1)
- ATOSB (atos homolog B)
- SRC (SRC proto-oncogene, non-receptor tyrosine kinase)
- KLK13 (kallikrein related peptidase 13)
- NSUN6 (NOP2/Sun RNA methyltransferase 6)
- BTN3A3 (butyrophilin subfamily 3 member A3)
- ELF5 (E74 like ETS transcription factor 5)
- GCFC2 (GC-rich sequence DNA-binding factor 2)
- HAUS5 (HAUS augmin like complex subunit 5)
- CCND2 (cyclin D2)
- NTRK2 (neurotrophic receptor tyrosine kinase 2)
- KCNF1 (potassium voltage-gated channel modifier subfamily F member 1)
- DKK3 (dickkopf Wnt signaling pathway inhibitor 3)
- NEU2 (neuraminidase 2)
- COQ8A (coenzyme Q8A)
- NPAS1 (neuronal PAS domain protein 1)
- GIN1 (gypsy retrotransposon integrase 1)
- CEP104 (centrosomal protein 104)
- ZNF395 (zinc finger protein 395)
- NR0B2 (nuclear receptor subfamily 0 group B member 2)
- RER1 (retention in endoplasmic reticulum sorting receptor 1)
- TCP10L (t-complex 10 like)
- MTMR7 (myotubularin related protein 7)
- PANX1 (pannexin 1)
- ICOS (inducible T cell costimulator)
- ANKRD2 (ankyrin repeat domain 2)
- PLXNA1 (plexin A1)
- PPP1R14B (protein phosphatase 1 regulatory inhibitor subunit 14B)
- SQLE (squalene epoxidase)
- ADK (adenosine kinase)
- NBR1 (NBR1 autophagy cargo receptor)
- GJD2 (gap junction protein delta 2)
- MAP2K2 (mitogen-activated protein kinase kinase 2)
- ITGB5 (integrin subunit beta 5)
- CTTN (cortactin)
- SLC30A10 (solute carrier family 30 member 10)
- CCL25 (C-C motif chemokine ligand 25)
- FOXF1 (forkhead box F1)
- NRXN2 (neurexin 2)
- NQO2 (N-ribosyldihydronicotinamide:quinone dehydrogenase 2)
- NR0B1 (nuclear receptor subfamily 0 group B member 1)
- DMWD (DM1 locus, WD repeat containing)
- SLC14A2 (solute carrier family 14 member 2)
- TFCP2 (transcription factor CP2)
- LMO4 (LIM domain only 4)
- PLXDC1 (plexin domain containing 1)
- MT1G (metallothionein 1G)
- MATR3 (matrin 3)
- CACNB2 (calcium voltage-gated channel auxiliary subunit beta 2)
- RIMS2 (regulating synaptic membrane exocytosis 2)
- HCG4B (HLA complex group 4B)
- PTMA (prothymosin alpha)
- L1CAM (L1 cell adhesion molecule)
- PKLR (pyruvate kinase L/R)
- CDKN2A (cyclin dependent kinase inhibitor 2A)
- PLSCR2 (phospholipid scramblase 2)
- RASA1 (RAS p21 protein activator 1)
- IL17RC (interleukin 17 receptor C)
- CNKSR1 (connector enhancer of kinase suppressor of Ras 1)
- NCR3 (natural cytotoxicity triggering receptor 3)
- ATP2A3 (ATPase sarcoplasmic/endoplasmic reticulum Ca2+ transporting 3)
- CD84 (CD84 molecule)
- CLN5 (CLN5 lysosomal BMP synthase)
- OXSR1 (oxidative stress responsive kinase 1)
- PGAP3 (post-GPI attachment to proteins phospholipase 3)
- LDB3 (LIM domain binding 3)
- MEIS3P1 (Meis homeobox 3 pseudogene 1)
- FBXW10B (F-box and WD repeat domain containing 10B)
- BAHCC1 (BAH domain and coiled-coil containing 1)
- CFH (complement factor H)
- DPEP1 (dipeptidase 1)
- STK38 (serine/threonine kinase 38)
- CTRB2 (chymotrypsinogen B2)
- BBIP1 (BBSome interacting protein 1)
- SGF29 (SAGA complex associated factor 29)
- COL1A2 (collagen type I alpha 2 chain)
- FRZB (frizzled related protein)
- TRPM3 (transient receptor potential cation channel subfamily M member 3)
- PAX8 (paired box 8)
- SLC29A1 (solute carrier family 29 member 1 (Augustine blood group))
- SMC1A (structural maintenance of chromosomes 1A)
- TBC1D1 (TBC1 domain family member 1)
- ANKRD10 (ankyrin repeat domain 10)
- EGFR (epidermal growth factor receptor)
- EVL (Enah/Vasp-like)
- CTNNAL1 (catenin alpha like 1)
- SHTN1 (shootin 1)
- PPP2R3A (protein phosphatase 2 regulatory subunit B''alpha)
- CA5BP1 (carbonic anhydrase 5B pseudogene 1)
- SULT1E1 (sulfotransferase family 1E member 1)
- C1orf54 (chromosome 1 open reading frame 54)
- RFX1 (regulatory factor X1)
- CCT6A (chaperonin containing TCP1 subunit 6A)
- FTSJ3 (FtsJ RNA 2'-O-methyltransferase 3)
- ADRA2A (adrenoceptor alpha 2A)
- NFIB (nuclear factor I B)
- NABP1 (nucleic acid binding protein 1)
- CSNK2A1 (casein kinase 2 alpha 1)
- KDM4B (lysine demethylase 4B)
- KIF15 (kinesin family member 15)
- PLXNB1 (plexin B1)
- RBMS1 (RNA binding motif single stranded interacting protein 1)

Down-regulated or lower (191):
C2CD2 MTFR1 CALCRL LINC03124 CALU SPP1 GABPB1-IT1 PIP4K2B NTRK2 CDC25A NR2F6 ARHGAP28 CENPC BCAT2 CD4 ITGB3 CENPN FXR1 DNAJC1 METRN CASP3 CLTCL1 CAMSAP1 RPS6KA1 GABRG2
CNPY2 ABHD6 CALM1 DNAJC9 PGRMC1 POP4 GGA1 IL17RC CCHCR1 NOP14-AS1 BAD NAXD CSPG5 EPX IDH2 KYAT3 HTR3A ERBB2 PACSIN3 BRDT CALR FAM222B EIF5A AKT1 CLEC7A
CDK2 GRB10 COBLL1 CACNA1I CDKN2D EMC9 ADAM2 CRK RPL39L COASY ARHGAP26 IPO9 TEDC2 ZNF586 UBE3B DOCK9 ADGRE3 ATP5F1D RAB3A FAM149B1 TRAPPC13 DHRS2 FBN1 COPS2 FAN1
CCN2 CA4 CALM3 CCDC170 IPO7 DCAF11 CACNA1S RADX ADAR PMP22 CRISP3 EEA1 BMP1 HGF TCF3 NAV2 EML3 BLCAP LINC00652 CCL8 ETHE1 AJAP1 CNNM1 HDAC6 RARB
PSMD2 RETREG2 BNIP3L ACO2 SKP1 HNRNPL PIGB GBE1 ADGRB3 CCL5 ADAM20 PSG6 DKC1 ABCC3 ASPH KIAA0319L FGFR1 CPLANE1 NPBWR2 IKBKB STAT5B CRYBB2P1 ARHGAP33 TOP2A ABCE1
CA12 ZNF862 FIS1 AMD1 DOT1L BID FRMD4B DDOST EPS8 CASP7 PMPCA RAI14 ARHGAP25 RAB27A COA1 TRIB1 SCAND1 CYP1A1 GNB5 NET1 RUVBL1 PTK2 CSGALNACT2 ATP6V0A2 CD63
HFE BZW1 BCLAF1 KIFBP TGFBR2 CLTB CD7 CD24 BAX ARAP3 COL11A2 AASDHPPT GAPDH DCAF13 CDC14A NRIP1 CRYBB1 CD27 ATP6V1D SRC CDKL3 CHKA CCDC81 TSEN2 MSH6
BATF ABCF3 CADM4 SCP2 PNLIPRP2 DDR1 CNTNAP1 DCC APRT AP3S2 SHB BDH1 ST3GAL6 CRYGC SLC35F6 HAUS6
